Organism: Homo sapiens
Source: Enrichr library LINCS L1000 Chem Pert
Set type: genes differentially expressed after treatment with a drug or compound
Resource: https://clue.io/

Up-regulated or higher (90):
- LAMP3 (lysosome associated membrane protein 3)
- TM7SF2 (transmembrane 7 superfamily member 2)
- LRBA (LPS responsive beige-like anchor protein)
- CPM (carboxypeptidase M)
- NRGN (neurogranin)
- DEGS1 (delta 4-desaturase, sphingolipid 1)
- CTSO (cathepsin O)
- SEL1L3 (SEL1L family member 3)
- THBS4 (thrombospondin 4)
- KLF9 (KLF transcription factor 9)
- PFKM (phosphofructokinase, muscle)
- REG1A (regenerating family member 1 alpha)
- IFITM2 (interferon induced transmembrane protein 2)
- TNFSF10 (TNF superfamily member 10)
- PDE8B (phosphodiesterase 8B)
- UNC13B (unc-13 homolog B)
- FHL1 (four and a half LIM domains 1)
- XAF1 (XIAP associated factor 1)
- NR4A2 (nuclear receptor subfamily 4 group A member 2)
- AQP3 (aquaporin 3 (Gill blood group))
- TFPI2 (tissue factor pathway inhibitor 2)
- PRKAR2B (protein kinase cAMP-dependent type II regulatory subunit beta)
- RGS4 (regulator of G protein signaling 4)
- ODC1 (ornithine decarboxylase 1)
- TCF4 (transcription factor 4)
- PTGS1 (prostaglandin-endoperoxide synthase 1)
- HEG1 (heart development protein with EGF like domains 1)
- IFRD2 (interferon related developmental regulator 2)
- COL5A2 (collagen type V alpha 2 chain)
- GALNT12 (polypeptide N-acetylgalactosaminyltransferase 12)
- TMEM158 (transmembrane protein 158)
- EPHX1 (epoxide hydrolase 1)
- THY1 (Thy-1 cell surface antigen)
- STC1 (stanniocalcin 1)
- METRN (meteorin, glial cell differentiation regulator)
- OVGP1 (oviductal glycoprotein 1)
- TGFA (transforming growth factor alpha)
- P3H2 (prolyl 3-hydroxylase 2)
- PNKP (polynucleotide kinase 3'-phosphatase)
- DBN1 (drebrin 1)
- TSPAN4 (tetraspanin 4)
- COTL1 (coactosin like F-actin binding protein 1)
- ECM1 (extracellular matrix protein 1)
- MEIS2 (Meis homeobox 2)
- FOSB (FosB proto-oncogene, AP-1 transcription factor subunit)
- DDAH1 (dimethylarginine dimethylaminohydrolase 1)
- SERPINB1 (serpin family B member 1)
- IFITM1 (interferon induced transmembrane protein 1)
- GPX3 (glutathione peroxidase 3)
- XPNPEP1 (X-prolyl aminopeptidase 1)
- WNT4 (Wnt family member 4)
- ASAP2 (ArfGAP with SH3 domain, ankyrin repeat and PH domain 2)
- P4HA1 (prolyl 4-hydroxylase subunit alpha 1)
- CXADR (CXADR cell adhesion molecule)
- HLA-DQA1 (major histocompatibility complex, class II, DQ alpha 1)
- SFRP4 (secreted frizzled related protein 4)
- ASPN (asporin)
- STAT1 (signal transducer and activator of transcription 1)
- IFITM3 (interferon induced transmembrane protein 3)
- MXI1 (MAX interactor 1, dimerization protein)
- CDH6 (cadherin 6)
- RBP1 (retinol binding protein 1)
- CCND2 (cyclin D2)
- WSB1 (WD repeat and SOCS box containing 1)
- MAOA (monoamine oxidase A)
- ADD3 (adducin 3)
- SERPING1 (serpin family G member 1)
- IGFBP7 (insulin like growth factor binding protein 7)
- EREG (epiregulin)
- PSPH (phosphoserine phosphatase)
- NELL2 (neural EGFL like 2)
- CILP (cartilage intermediate layer protein)
- GPNMB (glycoprotein nmb)
- STOM (stomatin)
- ALDH1A2 (aldehyde dehydrogenase 1 family member A2)
- RSAD2 (radical S-adenosyl methionine domain containing 2)
- ALDH1A3 (aldehyde dehydrogenase 1 family member A3)
- HERC5 (HECT and RLD domain containing E3 ubiquitin protein ligase 5)
- FAM149A (family with sequence similarity 149 member A)
- CKB (creatine kinase B)
- RGS5 (regulator of G protein signaling 5)
- CCN2 (cellular communication network factor 2)
- UCHL1 (ubiquitin C-terminal hydrolase L1)
- PGGHG (protein-glucosylgalactosylhydroxylysine glucosidase)
- GPX1 (glutathione peroxidase 1)
- CFI (complement factor I)
- DUSP1 (dual specificity phosphatase 1)
- BAG1 (BAG cochaperone 1)
- G0S2 (G0/G1 switch 2)
- HCAR3 (hydroxycarboxylic acid receptor 3)

Down-regulated or lower (101):
- AKR1B10 (aldo-keto reductase family 1 member B10)
- AKR1C1 (aldo-keto reductase family 1 member C1)
- AKR1C2 (aldo-keto reductase family 1 member C2)
- AKR1C3 (aldo-keto reductase family 1 member C3)
- ARMCX6 (armadillo repeat containing X-linked 6)
- ATMIN (ATM interactor)
- AURKA (aurora kinase A)
- AUTS2 (activator of transcription and developmental regulator AUTS2)
- BAG3 (BAG cochaperone 3)
- BCL2A1 (BCL2 related protein A1)
- BTG1 (BTG anti-proliferation factor 1)
- CACYBP (calcyclin binding protein)
- CALML3 (calmodulin like 3)
- CCNA2 (cyclin A2)
- CDC20 (cell division cycle 20)
- CDC42EP3 (CDC42 effector protein 3)
- CDKN1B (cyclin dependent kinase inhibitor 1B)
- CHORDC1 (cysteine and histidine rich domain containing 1)
- CRYBG1 (crystallin beta-gamma domain containing 1)
- CSTF1 (cleavage stimulation factor subunit 1)
- CXCL14 (C-X-C motif chemokine ligand 14)
- DCPH1 (damage control phosphatase 1)
- DHRS2 (dehydrogenase/reductase 2)
- DLK1 (delta like non-canonical Notch ligand 1)
- DNAJB1 (DnaJ heat shock protein family (Hsp40) member B1)
- EEF1D (eukaryotic translation elongation factor 1 delta)
- EIF5 (eukaryotic translation initiation factor 5)
- FOXJ3 (forkhead box J3)
- G3BP1 (G3BP stress granule assembly factor 1)
- GATA3 (GATA binding protein 3)
- GCH1 (GTP cyclohydrolase 1)
- GINS1 (GINS complex subunit 1)
- GINS2 (GINS complex subunit 2)
- GLOD4 (glyoxalase domain containing 4)
- GPM6B (glycoprotein M6B)
- HEATR1 (HEAT repeat containing 1)
- HLA-DPA1 (major histocompatibility complex, class II, DP alpha 1)
- HPGD (15-hydroxyprostaglandin dehydrogenase)
- HSPA1A (heat shock protein family A (Hsp70) member 1A)
- HSPA8 (heat shock protein family A (Hsp70) member 8)
- IER5 (immediate early response 5)
- IGFBP4 (insulin like growth factor binding protein 4)
- JMJD6 (jumonji domain containing 6, arginine demethylase and lysine hydroxylase)
- KIF14 (kinesin family member 14)
- KLK6 (kallikrein related peptidase 6)
- KPNA2 (karyopherin subunit alpha 2)
- KRT10 (keratin 10)
- KRT14 (keratin 14)
- KRT15 (keratin 15)
- KRT17 (keratin 17)
- KRT19 (keratin 19)
- KRT5 (keratin 5)
- KRT6B (keratin 6B)
- LTF (lactotransferrin)
- MARCKS (myristoylated alanine rich protein kinase C substrate)
- MAVS (mitochondrial antiviral signaling protein)
- MREG (melanoregulin)
- MYC (MYC proto-oncogene, bHLH transcription factor)
- NFKBIA (NFKB inhibitor alpha)
- NOP56 (NOP56 ribonucleoprotein)
- NUP62 (nucleoporin 62)
- OXTR (oxytocin receptor)
- PARP2 (poly(ADP-ribose) polymerase 2)
- PCNA (proliferating cell nuclear antigen)
- PDLIM1 (PDZ and LIM domain 1)
- PFKP (phosphofructokinase, platelet)
- PHF20 (PHD finger protein 20)
- PLK1 (polo like kinase 1)
- POLE2 (DNA polymerase epsilon 2, accessory subunit)
- POP4 (POP4 ribonuclease P/MRP subunit)
- PRNP (prion protein (Kanno blood group))
- PUF60 (poly(U) binding splicing factor 60)
- RAE1 (ribonucleic acid export 1)
- RAN (RAN, member RAS oncogene family)
- RNPS1 (RNA binding protein with serine rich domain 1)
- S100A8 (S100 calcium binding protein A8)
- S100P (S100 calcium binding protein P)
- SCRG1 (stimulator of chondrogenesis 1)
- SERPINB5 (serpin family B member 5)
- SFN (stratifin)
- SNRPB2 (small nuclear ribonucleoprotein polypeptide B2)
- SORL1 (sortilin related receptor 1)
- SOX4 (SRY-box transcription factor 4)
- SOX9 (SRY-box transcription factor 9)
- STIP1 (stress induced phosphoprotein 1)
- TACSTD2 (tumor associated calcium signal transducer 2)
- TBL1XR1 (TBL1X/Y related 1)
- TFAP2C (transcription factor AP-2 gamma)
- TIMM9 (translocase of inner mitochondrial membrane 9)
- TM9SF3 (transmembrane 9 superfamily member 3)
- TMEM97 (transmembrane protein 97)
- TP63 (tumor protein p63)
- TSKU (tsukushi, small leucine rich proteoglycan)
- TUBB2A (tubulin beta 2A class IIa)
- TXLNA (taxilin alpha)
- TYMS (thymidylate synthetase)
- UBE2C (ubiquitin conjugating enzyme E2 C)
- UBE2I (ubiquitin conjugating enzyme E2 I)
- USP7 (ubiquitin specific peptidase 7)
- XBP1 (X-box binding protein 1)
- YWHAE (tyrosine 3-monooxygenase/tryptophan 5-monooxygenase activation protein epsilon)

Set: LJP007 MCF7 24H-CGP-60474-3.33
